# sulfamerazine-6036

Organism: Homo sapiens
Source: Harmonizome dataset CMAP Signatures of Differentially Expressed Genes for Small Molecules
Set type: small molecule perturbation
Association: gene-small molecule associations by differential expression of gene following small molecule perturbation
Measurement: gene expression by microarray

Increased expression (97):
ADGRA2, AFDN, AFF2, AGAP2, AGT, ALDH7A1, APOE, ASIC3, BHMT, BTF3P11, C1QTNF1, C8A, CALD1, CCRL2, CD209, CD40, CDC14A, CDH6, CDHR2, CHST5, CNR1, CSHL1, CXCL8, CYP24A1, DGKQ,
DNAI2, FGF6, FHL1, FLRT2, FRAS1, GPR3, GRM8, HAS2, HES2, HR, HTR1D, IGFBP3, INS, KCNAB1, KIR2DS1, KRT14, MAPRE3, MED25, MGAM, MSC, MTCL2, MYOC, NAG18, NCR2, NPHS2,
OCA2, OR10H3, PAX2, PDE12, PDGFRA, PEAK1, PKD1L1-AS1, PLCE1, PLEKHF1, PLG, PRB1, PRSS21, PRSS50, PTGER3, PURA, RAB3B, RGS14, RNF126P1, RPL35A, RRH, RTN2, SAMD9, SERHL2, SLC12A4, SLC22A7,
SLC35G2, SNPH, SNRPN, SOCS3, SPATA1, SPTLC3, STC1, SULT4A1, SUPT20H, SVIL, SYMPK, TIMM8A, TJAP1, TPMT, TRH, TSSK2, USP22, VAV2, ZFP2, ZNF440, ZNF528, ZNF711

Decreased expression (99):
DMC1 LMO2 CCDC88C CBL RALGPS2 EGR3 CST6 MNS1 STRN MICOS10P1 RAD51B IRF2BP1 CDK20 LAMA3 PIN1 EPB41L5 ABCC5 NALF2 APOD TMEM267 VASH2 ZNF83 ADM RNF122 FBXL15
FBXL6 ARHGDIB FOXN2 CSF1R ZNF34 METTL4 ZNF767P NUS1P3 ZNF189 LRRC20 PCDHB3 LGR4 FBXO31 EHMT1 SYNGR3 KCNMB3 ZNF286A IRF6 DNAJB2 ZBTB24 LRCH1 POLL EVA1B ARRB1 MCOLN1
NPIPB3 ANKRA2 SYCP2 QSER1 NOL12 RBL1 APOLD1 COCH MEIS2 COPZ2 TBL3 ZBTB6 PACS1 C21orf91 ZNF219 LRFN3 DUSP2 STAG3L4 SLC22A4 PADI2 TBL1XR1 SLC20A2 USP19 SERPINE2 SLC25A21
IRF2 OSGEPL1 B9D2 CUZD1 FUT1 LRP5L NME7 TPST2 INO80D ZFTA MICAL3 FLVCR2 ZNF273 TRAF6 PCDHA9 SKA1 STRA6 FAM204A RHPN1-AS1 USP27X CWF19L1 ENO2 ENTPD5 IDI2-AS1
